Organism: Homo sapiens
Source: Enrichr library LINCS L1000 Chem Pert
Set type: genes differentially expressed after treatment with a drug or compound
Resource: https://clue.io/

Up-regulated or higher (71):
ABHD4, ALDH5A1, BAMBI, BEX3, BPHL, BTBD3, C1S, CDKN1B, CDKN2C, CEBPD, CEMIP, CEMIP2, CHAC1, COL4A5, CPS1, CREG1, CXADR, DCN, DNPH1, DSP, EGFL6, EMP2, EPHX1, GREM1, GREM2,
GUSBP11, HEY1, HMOX1, HOXA10, HPGD, HPSE, HSD17B6, ID1, IFRD2, IGFBP3, IGL, IQGAP1, IRS2, KCNN2, KIF5B, KRT8, LAMP3, LHX2, LTBP1, LUM, MOXD1, NEBL, NELL2, NTS, P4HTM,
PAX6, PDE4DIP, PHIP, PIR, PLA2G4A, PXMP2, RARRES2, SFTPA2, SHC1, SLC30A1, SLC38A2, SLC7A11, SPRED2, SULF1, TBXA2R, TMSB15A, TPP1, TSPAN13, TSPAN8, TXNRD1, ZNF638

Down-regulated or lower (98):
- CYTL1 (cytokine like 1)
- RRP12 (ribosomal RNA processing 12 homolog)
- EPHB2 (EPH receptor B2)
- CDS1 (CDP-diacylglycerol synthase 1)
- CYTH1 (cytohesin 1)
- BIN1 (bridging integrator 1)
- ACSL1 (acyl-CoA synthetase long chain family member 1)
- THBS4 (thrombospondin 4)
- AOC1 (amine oxidase copper containing 1)
- PLAT (plasminogen activator, tissue type)
- GPX3 (glutathione peroxidase 3)
- RAC2 (Rac family small GTPase 2)
- TIMM9 (translocase of inner mitochondrial membrane 9)
- MYC (MYC proto-oncogene, bHLH transcription factor)
- SC5D (sterol-C5-desaturase)
- ARHGDIB (Rho GDP dissociation inhibitor beta)
- GALNT6 (polypeptide N-acetylgalactosaminyltransferase 6)
- RRAD (RRAD, Ras related glycolysis inhibitor and calcium channel regulator)
- CCL2 (C-C motif chemokine ligand 2)
- PLAU (plasminogen activator, urokinase)
- EZR (ezrin)
- FOLR1 (folate receptor alpha)
- BCAT1 (branched chain amino acid transaminase 1)
- IPO13 (importin 13)
- RGS5 (regulator of G protein signaling 5)
- RNASE1 (ribonuclease A family member 1, pancreatic)
- MSMO1 (methylsterol monooxygenase 1)
- PLBD1 (phospholipase B domain containing 1)
- HMGCS1 (3-hydroxy-3-methylglutaryl-CoA synthase 1)
- PIP (prolactin induced protein)
- SLC35F2 (solute carrier family 35 member F2)
- CALB1 (calbindin 1)
- LOXL1 (lysyl oxidase like 1)
- DNAJB6 (DnaJ heat shock protein family (Hsp40) member B6)
- CCL19 (C-C motif chemokine ligand 19)
- FGFBP1 (fibroblast growth factor binding protein 1)
- MARCKS (myristoylated alanine rich protein kinase C substrate)
- TFAP2B (transcription factor AP-2 beta)
- ANK2 (ankyrin 2)
- SPDEF (SAM pointed domain containing ETS transcription factor)
- PNP (purine nucleoside phosphorylase)
- ACTA1 (actin alpha 1, skeletal muscle)
- CPA3 (carboxypeptidase A3)
- MMP7 (matrix metallopeptidase 7)
- PHLDA2 (pleckstrin homology like domain family A member 2)
- INSIG1 (insulin induced gene 1)
- GEM (GTP binding protein overexpressed in skeletal muscle)
- EIF4G1 (eukaryotic translation initiation factor 4 gamma 1)
- IL32 (interleukin 32)
- KRT6B (keratin 6B)
- KLK6 (kallikrein related peptidase 6)
- MGLL (monoglyceride lipase)
- SMURF2 (SMAD specific E3 ubiquitin protein ligase 2)
- EFHD2 (EF-hand domain family member D2)
- MOK (MOK protein kinase)
- LRRC17 (leucine rich repeat containing 17)
- CXCL14 (C-X-C motif chemokine ligand 14)
- GRB10 (growth factor receptor bound protein 10)
- S100A2 (S100 calcium binding protein A2)
- SCGB2A2 (secretoglobin family 2A member 2)
- SPRR1B (small proline rich protein 1B)
- MRPS2 (mitochondrial ribosomal protein S2)
- MAL (mal, T cell differentiation protein (MAL blood group))
- ELK3 (ETS transcription factor ELK3)
- LDLR (low density lipoprotein receptor)
- PRPF4 (pre-mRNA splicing tri-snRNP complex factor PRPF4)
- G0S2 (G0/G1 switch 2)
- SLC2A5 (solute carrier family 2 member 5)
- APOD (apolipoprotein D)
- SOX9 (SRY-box transcription factor 9)
- DEFB1 (defensin beta 1)
- CA12 (carbonic anhydrase 12)
- PHLDA1 (pleckstrin homology like domain family A member 1)
- DEPTOR (DEP domain containing MTOR interacting protein)
- ENOPH1 (enolase-phosphatase 1)
- FOSL1 (FOS like 1, AP-1 transcription factor subunit)
- THY1 (Thy-1 cell surface antigen)
- HBEGF (heparin binding EGF like growth factor)
- CAPG (capping actin protein, gelsolin like)
- NTRK2 (neurotrophic receptor tyrosine kinase 2)
- KRT23 (keratin 23)
- AK4 (adenylate kinase 4)
- PRKCH (protein kinase C eta)
- MYO10 (myosin X)
- TNFSF10 (TNF superfamily member 10)
- CILP (cartilage intermediate layer protein)
- SERPINE1 (serpin family E member 1)
- CDA (cytidine deaminase)
- HSPA8 (heat shock protein family A (Hsp70) member 8)
- LTF (lactotransferrin)
- KIT (KIT proto-oncogene, receptor tyrosine kinase)
- IGFBP4 (insulin like growth factor binding protein 4)
- SPRR1A (small proline rich protein 1A)
- F2RL1 (F2R like trypsin receptor 1)
- IER3 (immediate early response 3)
- CARD10 (caspase recruitment domain family member 10)
- KLK10 (kallikrein related peptidase 10)
- ENC1 (ectodermal-neural cortex 1)

Gene list: LJP007 HA1E 24H-ibrutinib-10
